Dorzolamide (hydrochloride)_LoVo
Homo sapiens, Harmonizome dataset Tahoe Therapeutics Tahoe 100M Perturbation Atlas

Dorzolamide (hydrochloride) perturbation in LoVo cell line (Tahoe Therapeutics)

Set type: drug perturbation
Association: gene-drug perturbation associations by differential expression of gene following drug perturbation
Measurement: gene expression by RNA-seq

Increased expression (100):
- RPS12 (ribosomal protein S12)
- RPL4 (ribosomal protein L4)
- RPS2 (ribosomal protein S2)
- RPL37A (ribosomal protein L37a)
- RPS3 (ribosomal protein S3)
- PTMA (prothymosin alpha)
- RPS17 (ribosomal protein S17)
- HSP90AA1 (heat shock protein 90 alpha family class A member 1)
- HSP90AB1 (heat shock protein 90 alpha family class B member 1)
- IL1RAPL1 (interleukin 1 receptor accessory protein like 1)
- CALB1 (calbindin 1)
- RPS6 (ribosomal protein S6)
- DSPP (dentin sialophosphoprotein)
- CEACAM5 (CEA cell adhesion molecule 5)
- RPL9 (ribosomal protein L9)
- ITGB4 (integrin subunit beta 4)
- CLDN4 (claudin 4)
- SET (SET nuclear proto-oncogene)
- AKAP9 (A-kinase anchoring protein 9)
- RPS15A (ribosomal protein S15a)
- RBM25 (RNA binding motif protein 25)
- RPL18 (ribosomal protein L18)
- S100A6 (S100 calcium binding protein A6)
- HLA-A (major histocompatibility complex, class I, A)
- TMF1 (TATA element modulatory factor 1)
- ZFP36L2 (ZFP36 like 2 zinc finger CCCH-type)
- IFI27 (interferon alpha inducible protein 27)
- RPS18 (ribosomal protein S18)
- SRRM2 (serine/arginine repetitive matrix 2)
- HDGF (heparin binding growth factor)
- NPSR1 (neuropeptide S receptor 1)
- F3 (coagulation factor III, tissue factor)
- RPL17-C18orf32 (RPL17-C18orf32 readthrough)
- KRT19 (keratin 19)
- SLK (STE20 like kinase)
- ANP32B (acidic nuclear phosphoprotein 32 family member B)
- CAV2 (caveolin 2)
- ENO2 (enolase 2)
- EIF5B (eukaryotic translation initiation factor 5B)
- MUC2 (mucin 2, oligomeric mucus/gel-forming)
- JUP (junction plakoglobin)
- RPS8 (ribosomal protein S8)
- RPS14 (ribosomal protein S14)
- SRRM1 (serine and arginine repetitive matrix 1)
- CAMK2N1 (calcium/calmodulin dependent protein kinase II inhibitor 1)
- RPL27 (ribosomal protein L27)
- HNRNPDL (heterogeneous nuclear ribonucleoprotein D like)
- DNM2 (dynamin 2)
- UBXN4 (UBX domain protein 4)
- ANO1 (anoctamin 1)
- RPL36 (ribosomal protein L36)
- KTN1 (kinectin 1)
- PFN1 (profilin 1)
- KCNK6 (potassium two pore domain channel subfamily K member 6)
- CYB5R3 (cytochrome b5 reductase 3)
- TOMM20 (translocase of outer mitochondrial membrane 20)
- LRRFIP1 (LRR binding FLII interacting protein 1)
- NCOR2 (nuclear receptor corepressor 2)
- RABGEF1 (RAB guanine nucleotide exchange factor 1)
- TPM3 (tropomyosin 3)
- DHFR (dihydrofolate reductase)
- ATP2B4 (ATPase plasma membrane Ca2+ transporting 4)
- SERBP1 (SERPINE1 mRNA binding protein 1)
- PNN (pinin, desmosome associated protein)
- KDELR1 (KDEL endoplasmic reticulum protein retention receptor 1)
- POTEF (POTE ankyrin domain family member F)
- RPL31 (ribosomal protein L31)
- EZR (ezrin)
- IGF2 (insulin like growth factor 2)
- GOLGA4 (golgin A4)
- PABPN1 (poly(A) binding protein nuclear 1)
- RAD23A (RAD23 nucleotide excision repair protein A)
- TOP2A (DNA topoisomerase II alpha)
- ATP6V1D (ATPase H+ transporting V1 subunit D)
- FOSL1 (FOS like 1, AP-1 transcription factor subunit)
- RSRC2 (arginine and serine rich coiled-coil 2)
- PA2G4 (proliferation-associated 2G4)
- INHBA (inhibin subunit beta A)
- FTH1 (ferritin heavy chain 1)
- MIDN (midnolin)
- RALA (RAS like proto-oncogene A)
- NACA (nascent polypeptide associated complex subunit alpha)
- HLA-B (major histocompatibility complex, class I, B)
- PERP (p53 apoptosis effector related to PMP22)
- HMGA1 (high mobility group AT-hook 1)
- COL17A1 (collagen type XVII alpha 1 chain)
- IFI6 (interferon alpha inducible protein 6)
- PGM3 (phosphoglucomutase 3)
- TPI1 (triosephosphate isomerase 1)
- FAM120A (family with sequence similarity 120 member A)
- NRDC (nardilysin convertase)
- RPS27 (ribosomal protein S27)
- LIMA1 (LIM domain and actin binding 1)
- VEGFA (vascular endothelial growth factor A)
- KLK10 (kallikrein related peptidase 10)
- ZBTB7A (zinc finger and BTB domain containing 7A)
- CAV1 (caveolin 1)
- SEMA3B (semaphorin 3B)
- SEMA3A (semaphorin 3A)
- SLCO4A1 (solute carrier organic anion transporter family member 4A1)

Decreased expression (100):
- GAPDH (glyceraldehyde-3-phosphate dehydrogenase)
- EPS8 (EGFR pathway substrate 8, signaling adaptor)
- TPT1 (tumor protein, translationally-controlled 1)
- RPLP1 (ribosomal protein lateral stalk subunit P1)
- RPS23 (ribosomal protein S23)
- HSPA5 (heat shock protein family A (Hsp70) member 5)
- GPRC5A (G protein-coupled receptor class C group 5 member A)
- MYO1E (myosin IE)
- SLC7A11 (solute carrier family 7 member 11)
- TXNRD1 (thioredoxin reductase 1)
- FAT1 (FAT atypical cadherin 1)
- MDM2 (MDM2 proto-oncogene)
- LMO7 (LIM domain 7)
- SLC12A2 (solute carrier family 12 member 2)
- RPLP0 (ribosomal protein lateral stalk subunit P0)
- SHROOM3 (shroom family member 3)
- EXT1 (exostosin glycosyltransferase 1)
- RPS25 (ribosomal protein S25)
- PTPRG (protein tyrosine phosphatase receptor type G)
- GFPT1 (glutamine--fructose-6-phosphate transaminase 1)
- PDE4D (phosphodiesterase 4D)
- HSP90B1 (heat shock protein 90 beta family member 1)
- CD55 (CD55 molecule (Cromer blood group))
- THSD4 (thrombospondin type 1 domain containing 4)
- RPS24 (ribosomal protein S24)
- CANX (calnexin)
- FOXO1 (forkhead box O1)
- ACTG1 (actin gamma 1)
- HNRNPA2B1 (heterogeneous nuclear ribonucleoprotein A2/B1)
- ANXA2 (annexin A2)
- TBL1XR1 (TBL1X/Y related 1)
- AHNAK (AHNAK nucleoprotein)
- FLNB (filamin B)
- RPL32 (ribosomal protein L32)
- PTPRK (protein tyrosine phosphatase receptor type K)
- RPL8 (ribosomal protein L8)
- TRIM2 (tripartite motif containing 2)
- ITGA2 (integrin subunit alpha 2)
- ZFAND3 (zinc finger AN1-type containing 3)
- WWC1 (WW and C2 domain containing 1)
- SERINC5 (serine incorporator 5)
- TNFRSF21 (TNF receptor superfamily member 21)
- RPS16 (ribosomal protein S16)
- MYO1D (myosin ID)
- HNRNPH1 (heterogeneous nuclear ribonucleoprotein H1)
- SPTBN1 (spectrin beta, non-erythrocytic 1)
- SLCO1B3 (solute carrier organic anion transporter family member 1B3)
- ITGA6 (integrin subunit alpha 6)
- RPS29 (ribosomal protein S29)
- ACTN4 (actinin alpha 4)
- ARHGAP26 (Rho GTPase activating protein 26)
- ANKRD11 (ankyrin repeat domain 11)
- RPS13 (ribosomal protein S13)
- VCL (vinculin)
- RHPN2 (rhophilin Rho GTPase binding protein 2)
- COG5 (component of oligomeric golgi complex 5)
- PATJ (PATJ crumbs cell polarity complex component)
- PCDHB16 (protocadherin beta 16)
- STAT1 (signal transducer and activator of transcription 1)
- MYOF (myoferlin)
- PKP2 (plakophilin 2)
- IARS1 (isoleucyl-tRNA synthetase 1)
- RPS21 (ribosomal protein S21)
- HSPA9 (heat shock protein family A (Hsp70) member 9)
- FOXP1 (forkhead box P1)
- RPLP2 (ribosomal protein lateral stalk subunit P2)
- IER3 (immediate early response 3)
- RPS15 (ribosomal protein S15)
- RPL27A (ribosomal protein L27a)
- GARS1 (glycyl-tRNA synthetase 1)
- PRSS3 (serine protease 3)
- CTNNA1 (catenin alpha 1)
- YWHAZ (tyrosine 3-monooxygenase/tryptophan 5-monooxygenase activation protein zeta)
- PDIA3 (protein disulfide isomerase family A member 3)
- PARP14 (poly(ADP-ribose) polymerase family member 14)
- JMJD1C (jumonji domain containing 1C)
- SMYD3 (SET and MYND domain containing 3)
- USP3 (ubiquitin specific peptidase 3)
- ITPRID2 (ITPR interacting domain containing 2)
- IMMP2L (inner mitochondrial membrane peptidase subunit 2)
- BTBD9 (BTB domain containing 9)
- NF1 (neurofibromin 1)
- RIGI (RNA sensor RIG-I)
- EREG (epiregulin)
- MARCHF6 (membrane associated ring-CH-type finger 6)
- TCF12 (transcription factor 12)
- TNFRSF10B (TNF receptor superfamily member 10b)
- KLF6 (KLF transcription factor 6)
- RAP1B (RAP1B, member of RAS oncogene family)
- CCND2 (cyclin D2)
- RPL38 (ribosomal protein L38)
- ASNS (asparagine synthetase (glutamine-hydrolyzing))
- RNF213 (ring finger protein 213)
- NPM1 (nucleophosmin 1)
- MSI2 (musashi RNA binding protein 2)
- NCOA7 (nuclear receptor coactivator 7)
- RPS11 (ribosomal protein S11)
- CCSER1 (coiled-coil serine rich protein 1)
- AGAP1 (ArfGAP with GTPase domain, ankyrin repeat and PH domain 1)
- RPL7A (ribosomal protein L7a)
